BRD-K65182930_NVP-AUY922_MCF7_3_h_3.33_um
Homo sapiens, Harmonizome dataset LINCS L1000 CMAP Signatures of Differentially Expressed Genes for Small Molecules

Set type: small molecule perturbation
Association: gene-small molecule associations by differential expression of gene following small molecule perturbation
Measurement: gene expression by L1000 assay

Increased expression (39):
- IGKV4-1 (immunoglobulin kappa variable 4-1)
- LY75 (lymphocyte antigen 75)
- NKX3-1 (NK3 homeobox 1)
- H2BC8 (H2B clustered histone 8)
- IGLV3-19 (immunoglobulin lambda variable 3-19)
- IGKC (immunoglobulin kappa constant)
- HSPH1 (heat shock protein family H (Hsp110) member 1)
- RRAS2 (RAS related 2)
- CDC50B (cell division cycle 50 P4-ATPase accessory subunit B)
- ARG2 (arginase 2)
- COL9A2 (collagen type IX alpha 2 chain)
- IGL (immunoglobulin lambda locus)
- IFI27 (interferon alpha inducible protein 27)
- HSP90B1 (heat shock protein 90 beta family member 1)
- FN1 (fibronectin 1)
- DNAJB1 (DnaJ heat shock protein family (Hsp40) member B1)
- MBNL2 (muscleblind like splicing regulator 2)
- DDIT4 (DNA damage inducible transcript 4)
- PRKCH (protein kinase C eta)
- SPINT1 (serine peptidase inhibitor, Kunitz type 1)
- PDIA5 (protein disulfide isomerase family A member 5)
- MDK (midkine)
- CHN1 (chimerin 1)
- IGKV1-5 (immunoglobulin kappa variable 1-5)
- MICALL1 (MICAL like 1)
- ADGRG6 (adhesion G protein-coupled receptor G6)
- 1060P11.3
- BHLHE41 (basic helix-loop-helix family member e41)
- TRBC1 (T cell receptor beta constant 1)
- UBE2L6 (ubiquitin conjugating enzyme E2 L6)
- SPON1 (spondin 1)
- CCL5 (C-C motif chemokine ligand 5)
- HSPA6 (heat shock protein family A (Hsp70) member 6)
- CSGALNACT1 (chondroitin sulfate N-acetylgalactosaminyltransferase 1)
- XIST (X inactive specific transcript)
- HSPA1A (heat shock protein family A (Hsp70) member 1A)
- IGHM (immunoglobulin heavy constant mu)
- MME (membrane metalloendopeptidase)
- HERPUD1 (homocysteine inducible ER protein with ubiquitin like domain 1)

Decreased expression (42):
ADH1B, AKR1B10, APOD, BEX3, CD36, CEACAM5, CEACAM6, DAPK1, EIF5A, FAS, FLRT2, FYN, GNAI1, GPR37, HBB, ITGA6, LAPTM4B, MGLL, MMP7, MTERF3, MYLK, NDUFC2, NPY1R, NR2F2, PLAGL1,
PLIN1, RAD51C, RGS13, RPS11, RPS4Y1, RTN2, S100A8, S100P, SATB1, SFRP1, SPP1, STUB1, TCN1, TGFBR2, TM4SF1, VCAN, ZDHHC6
